# NR2C2 KD HUMAN GSE16219 CREEDSID GENE 2628 DOWN

Organism: Homo sapiens
Source: ChEA3 benchmark signatures
Content: genes that go down after a single transcription factor is knocked out, knocked down or overexpressed (GEO study)

Genes (385):
ABCE1 ABCF1 ACAT2 ACTR3 ADAR AFG3L2 AHSA1 ALDH9A1 ALYREF ANP32B ANP32E ANXA2P2 ARCN1 ARF4 ARHGDIB ARL6IP1 ARL8B ARPC2 ARPC5L ASF1A ATF4 ATIC ATP1B3 ATXN10 AURKA
BASP1 BCAS2 BCAT1 BIRC2 BIRC3 BRD2 BTBD1 BUB1B BZW1 C1QBP CA2 CACYBP CALM2 CAP1 CAV1 CBX1 CCAR1 CCL3 CCNB1 CCNH CCT2 CCT3 CCT4 CCT6A CCT7
CCT8 CD55 CD83 CDC123 CDC20 CDC37 CDC6 CEBPZ CENPE CEP55 CETN3 CFAP20 CHCHD3 CHORDC1 CKS2 CLIC1 CMSS1 COA7 CRYZ CXCR4 CYP51A1 DAD1 DAP3 DBI DDIT4
DDX1 DDX18 DDX21 DEK DENR DEPDC1B DHCR24 DHX15 DKC1 DLAT DLD DLGAP5 DNAJA1 DNAJB11 DNAJC2 DNMT1 DNTTIP2 DR1 DRG1 DUSP2 EBNA1BP2 EED EEF1B2 EGR2 EIF2S2
EIF3D EIF5 EMG1 ENOPH1 ENPP2 EPRS1 ERH ETF1 ETS1 EXOSC8 FADS1 FDFT1 FDPS FEN1 FSCN1 G0S2 GAR1 GARS1 GEM GLA GLO1 GLRX GMNN GNB1 GNL3
GTF2H2 GTF3C6 GTPBP4 H2BC12 H2BC12L H3-3B HARS1 HAT1 HDAC1 HERPUD1 HLA-DRB1 HMGB1 HMGB2 HMGCR HMGCS1 HMGN3 HMMR HNRNPA2B1 HNRNPA3 HNRNPF HNRNPK HNRNPR HSD11B1 HSD17B7 HSP90AA1
HSP90AB1 HSPA4 HSPA4L HSPA5 HSPA9 HSPD1 HSPE1 HSPH1 IARS1 IDI1 IER3 IER5 IFI16 IFIT3 IL21R ILF2 IMPA1 INSIG1 ISG15 ISOC1 KARS1 KIF14 KIF20A KIF2C KIF5B
KPNA2 KPNB1 LAMP1 LAP3 LBR LDHB LMNA LMNB1 LPXN LUZP6 LYSMD2 MAGOH MAK16 MANF MAP3K7 MAPK6 MCM7 MCUR1 MDFIC MELK MFAP1 MKNK2 MLLT11 MORF4L1 MRFAP1
MRPL18 MRPL3 MRPL49 MRPL9 MRTO4 MSH2 MSMO1 MSN MT-CO1 MT-ND4 MTDH MTHFD2 NAA50 NACA4P NAE1 NARS1 NCBP2 NDC1 NDC80 NDUFAB1 NFKB1 NFKBIA NIBAN1 NIPA2 NMI
NOLC1 NONO NOP14 NOP56 NOP58 NSA2 NSUN2 NUCKS1 NUCLEOLIN NUDC NUDT15 NUDT21 NUF2 NUP35 NUP37 NUSAP1 ODC1 OSTC PA2G4 PABPC3 PBK PCBP1 PDIA6 PFDN2 PHLDA2
PIM3 PITPNB PMAIP1 PNPT1 POLR2B POM121C PPA1 PPID PPIF PPP1CC PPP1R15B PPT1 PRC1 PRKAR1A PRPF19 PRPF38A PRPF8 PSAT1 PSMA1 PSMA3 PSMA4 PSMA6 PSMB1 PSMB2 PSMC1
PSMC3 PSMC5 PSMC6 PSMD1 PSMD11 PSMD12 PSMD14 PSMD2 PSMG1 PTDSS1 PTGES3 PTMA PTMAP5 PTP4A2 PTTG1 RAB10 RABGGTB RAC1 RAC2 RAD21 RAN RARS1 RBBP7 RCC2 RGS1
RGS2 RO60 RPL36AL RRM1 RRM2 RSRC2 RTN4 RUMY4 SAE1 SCD SDF2L1 SEC61B SEM1 SEPHS2 SERBP1 SETP4 SF3B1 SHCBP1 SHLD2 SIAH2 SLBP SLC35G2 SLC38A1 SLC71A1 SMIM15
SNRPD1 SNRPD3 SNRPF SNRPG SOD1 SPAG5 SPDL1 SRP9 SRSF9 SRXN1 SSB SSRP1 STARD3NL STARD7 STIP1 STK24 SURF4 SYNCRIP TATDN1 TCP1 TERF2IP TFRC TMEM123 TMX1 TNFAIP8
TNFSF4 TNPO1 TOMM20 TOP1 TOP2A TPX2 TRIP13 TUBA1B TUBA1C TUBB2A TUBB4B TXNDC5 TXNRD1 TYMS UAP1 UBALD2 UBE2C UBE2S UHRF1 USP1 UTP4 VOPP1 WDR82 XPOT XRCC5
XRCC6 YME1L1 YRDC YTHDF1 YTHDF2 YWHAB ZC3H15 ZMPSTE24 ZNF146 ZWINT
